# FOXF2 OE HUVEC HUMAN GSE79306 RNASEQ DOWN

Organism: Homo sapiens
Source: ChEA3 benchmark signatures
Content: genes that go down after a single transcription factor is knocked out, knocked down or overexpressed (GEO study)

Genes (289):
AARS1, ACAN, ACTB, ACTG1, ADAM17, ADAM9, ADAMTS7, AEBP1, AKAP12, ALDH7A1, ALPK3, ANKRD11, ANP32A, ANPEP, ANXA6, APLN, APLP2, APP, ARHGAP35, ARID5B, ASPN, ATP11B, ATP8B1, B2M, BAG6,
BGN, BPGM, BSG, CALCOCO2, CALD1, CALR, CAPZB, CBS, CCL2, CCN1, CD34, CDC37, CDC42, CDH13, CDK6, CHPF, CHSY1, CKAP4, CNN2, COL12A1, COL18A1, COL1A2, COL4A1, COL4A2, COL5A1,
COLGALT1, CORO1C, CREB3L2, CRIM1, CRYBG1, CSGALNACT1, CSRP1, CST1, CTNNA1, CTSK, CYBRD1, DAG1, DAPK3, DKK3, DPYSL3, DYNC1H1, DYSF, ECE1, EDNRB, EEF1G, EEIG2, ERLN, ETS1, FADS3, FAM43A,
FAT1, FBLIM1, FBLN5, FBXO32, FBXO7, FILIP1L, FLNA, FLNB, FLNC, FOXF1, FOXF2, FOXN3, FSCN1, FSTL1, FTH1, GABARAP, GALNT2, GANAB, GNAS, GNB1, GREM1, GTF2IP4, HELZ, HELZ2, HHIP,
HIF1A, HLA-A, HLA-B, HLA-C, HMGB1, HNRNPA1, HNRNPA2B1, HNRNPA3, HSP90AB1, HSP90B1, HSPA5, HSPB1, HSPG2, HYOU1, IFI16, IFI44L, IFI6, IGFBP4, IGFBP7, IL32, ISG15, ITGA5, ITGA6, ITGAV, JAM3,
KIF13A, LAMB1, LDLRAD4, LGALS1, LMAN1, LMNB2, LPCAT2, LPIN2, LRIG3, LTBP1, LTBP2, MAGED2, MAP4K4, MARCKS, MFAP2, MGP, MICAL2, MMP10, MMP14, MMP2, MORF4L1, MRC2, MSI2, MSN, MT-CO2,
MT-CO3, MTRNR2L12, MTRNR2L8, MX1, MYH9, MYL12A, MYL6, MYL9, MYO1B, NES, NF2, NFE2L1, NID1, NME4, NT5DC2, NT5E, NTN1, NUCKS1, OAS3, OLFM1, OS9, P3H1, P3H3, P4HA3, PALLD,
PARP14, PDIA3, PDIA4, PFKFB3, PFKP, PFN2, PGF, PHGDH, PHLDB2, PLCG1, PLOD2, PLS3, PNMA1, PPT1, PRDX2, PSAT1, PSMA1, PTBP1, PTK2, PTK7, PTMA, PTPRF, PXDN, RAB11FIP1, RALA,
RANGAP1, RAPGEF1, RB1CC1, RCN2, RCN3, RGL1, RGS3, RGS5, RHOA, RHOB, RIPOR2, RNF19A, RPL12, RPL13A, RPL14, RPL15, RPL21, RPL27, RPL29, RPL3, RPL32, RPL34, RPL35A, RPL36, RPL37,
RPL39, RPL4, RPL41, RPL8, RPS10, RPS11, RPS15A, RPS25, RPS29, RPS2P5, RPS3, RPS6, RPS7, RPS9, SAE1, SARS2, SCRN1, SEC14L1, SEC62, SEPTIN6, SERPINE1, SERPINH1, SHMT2, SLC25A6, SLC39A7,
SLC44A2, SOX4, SPOCK1, STMN1, SUN2, SWAP70, SYNM, TAOK1, TFRC, TGFBI, TGFBR1, THBS1, TMEM120A, TMEM132A, TMSB10, TMSB4X, TOP2A, TPM1, TPM4, TRIO, TSPAN3, TSPAN33, TTYH3, TUBA1A, TUBA1B,
TUBB2A, TXNDC5, TXNRD2, UCHL1, VASH1, VCL, VWF, WDR1, WLS, XPOT, YARS1, ZC3H7B, ZFAND5, ZYX
